TUBG2
Homo sapiens, CM4AI KOLF21J CRISPRi Gene Perturbation Atlas, Harmonizome

Up-regulated genes (222):
ABHD17B, ACKR5, ACTL10, ADAM29, ADGRG1, ADH1A, ADH1C, ADRA1B, ALOX15B, APOL1, ASCL3, ATP13A5, BAIAP3, BATF2, BCL2A1, BCL2L1, BCL6, BTBD7, BTNL3, C15orf62, C19orf67, C7orf33, CACNG3, CAD, CALHM3,
CD1C, CD300LF, CDH5, CELF6, CFAP144, CFAP97D2, CFB, CHIT1, CHN1, CIMIP7, CLEC18A, CLEC4D, CLSPN, CNPY3, CPB2, CRYBA1, CTAGE15, CX3CR1, CXXC5, CYSLTR1, DKK1, DLK2, DMBX1, DMRTB1, DNAH5,
DNMT3B, DTX4, EDAR, EEF1G, EFCAB3, EIF4G1, EOLA2, ETNK2, EXD3, FAM149A, FAM199X, FAM228A, FCMR, FFAR4, FGF4, FGF9, FGFBP2, FPR2, FRG2C, FXYD7, GATA2, GCGR, GCNT3, GDA, GLOD5,
GOLGA6C, GOLGA8N, GPR12, GPR61, GPR84, GRAP, GRK1, H1-6, HBD, HERC5, HES5, HGD, HORMAD1, HOXB1, HSD17B13, HSPA6, IDI2, IGFL2, INHBA, IQCF1, IQCF2, IRF8, IRGM, KCNA2, KCNN4,
KCNU1, LAMB4, LAPTM5, LGALS12, LGI1, LHFPL7, LMX1A, LOC122526780, LPIN2, LRRC24, LRRC46, LRRC74A, LY6G6C, LY96, MAGED4, MAJIN, MASP2, MATK, MAZ, MBOAT4, MIER3, MSMP, MYH13, NAP1L4, NEUROD1,
NLRP10, NOTCH2NLB, NPHS2, NPIPB12, NPPA, NR1H4, OIT3, OLFML1, OPTC, OR2A25, OR2AG1, OR56B2, OR5AU1, OR6C1, P2RY6, PADI1, PADI2, PASD1, PAX9, PCDHB6, PDCD1, PI16, PITX3, PLA2G4B, PLIN4,
POMK, POSTN, POU2AF1, POU4F3, PPP1R11, PPP3CC, PRR15L, PRSS21, PTCHD1, PWWP3A, RABGGTB, RALYL, RBM12, RBP3, RELL1, RGCC, RLN3, RSPO3, RTL4, SAP30, SERPINB10, SERPINC1, SFN, SIGLECL1, SLC22A10,
SLC45A2, SLC6A1, SLC7A4, SLCO2B1, SMCO1, SOX1, SP100, SPATA25, SPRR2F, STAP1, STOML2, SULT2B1, SUN3, TAL2, TAS2R10, TDRD9, TECTB, THBD, THOC3, THOP1, THRSP, TM4SF20, TMC2, TMEM120B, TMEM163,
TMEM81, TMPRSS6, TMUB2, TNFAIP8L2-SCNM1, TNFRSF14, TNFRSF17, TNFSF18, TRAPPC13, TSPAN19, TTC24, UNC13C, USP17L2, VSIR, VWA3B, WDR87, WNT11, WT1, WWOX, WWTR1, XCR1, ZNF705A, ZNF99
